MRPL19
Homo sapiens, Harmonizome dataset LINCS L1000 CMAP CRISPR Knockout Consensus Signatures

mitochondrial ribosomal protein L19. Mammalian mitochondrial ribosomal proteins are encoded by nuclear genes and help in protein synthesis within the mitochondrion. Mitochondrial ribosomes (mitoribosomes) consist of a small 28S subunit and a large 39S subunit. They have an estimated 75% protein to rRNA composition compared to prokaryotic ribosomes, where this ratio is reversed. Another difference between mammalian mitoribosomes and prokaryotic ribosomes is that the latter contain a 5S rRNA. Among different species, the proteins comprising the mitoribosome differ greatly in sequence, and sometimes in biochemical properties, which prevents easy recognition by sequence homology. This gene encodes a 39S subunit protein. [provided by RefSeq, Jul 2008] (NCBI Entrez Gene Database, 9801)

Link: https://ncbi.nlm.nih.gov/gene/9801
Set type: gene perturbation
Association: gene-gene associations by differential expression of gene A following perturbation of gene B
Measurement: gene expression by L1000 assay

Increased expression (238):
CXCL14, CHAC1, AQP3, GNAS, SSBP2, DNAJC12, MX1, RPS4Y1, MGLL, MVP, PLIN2, PLAAT3, IFI6, IFIT1, PLXNB2, ECM1, DYNLL1, AKR1C2, SPRED2, GDF15, STXBP2, MAP7, LGALS3BP, PDZK1IP1, ELF3,
ASS1, GSTM3, TUBB2B, NEBL, AKR1C1, RBPMS, NELL2, IRF7, ADCY1, AOC1, COG7, GAREM1, SEMA5A, MX2, FLNA, IFIT3, HMGA1, ZNF91, CDR2L, DDAH1, DACH1, CLDN3, ISG15, TSPAN4, TNFRSF10B,
LAMA5, CXCL12, AGTR1, HS2ST1, FLRT3, IGFBP5, CRYAB, QPRT, NEDD9, HTRA1, CFB, ATF3, MAN1C1, SMC1A, PRUNE2, POLR2D, ACTN1, SFXN3, LCN2, H1-0, SRPX, HSPA1A, MSLN, APOD, OAS3,
INAVA, OSBPL10, SMAD3, SOX9, IFI44L, CADM1, TCIM, C3, TRIM8, PABPC4, PSAT1, FHL1, TKTL1, GPRC5A, TSPAN8, OXA1L, KAZN, PXDC1, LSM5, IRS2, TNIP1, TFPI2, DPEP1, FILIP1L, ZIC1,
SPOCK1, TIMP4, FBP1, OAS1, PCSK1N, LAMB1, CST3, KCNJ16, HBD, NPTX2, STS, ASNS, ABHD2, PAMR1, SLC7A1, KDM3A, TENT5A, ALDH3B1, BTF3P11, RNASET2, IGF1R, CEMIP, CFD, BIN1, CEACAM5,
TUBA4A, FASN, MT1F, ABCC3, SARS1, MAST4, PF4, PROM1, G6PD, LAMP5, KLF4, ANGPTL2, AGRN, P4HTM, PIP5K1B, GSTT1, H1-10, TPCN1, RTN2, TM4SF1, IGFBP3, TLE4, DPP4, ZNF160, MT1H,
CASP10, PFKFB3, LY6E, KANK1, A2M, ARHGAP29, DKK1, OLFML3, PLTP, DNAJB2, SEL1L3, DDX11, ACTG2, COX5A, TGFBR3, ALOX5, CDH6, TOB1, HSF1, AQP1, PHACTR4, NPY1R, CHGB, TESC, AMOTL2,
HACD1, FGF9, MYH11, DKK3, EPHA2, FBLN5, PRSS21, CTSD, RND3, TICAM1, LIMCH1, DDR2, HOOK2, GPC1, PELI2, EPS8, FBLN1, OAS2, KRT7, MISP, HYOU1, CLIC5, TM9SF3, GNG5, OXTR,
SLC47A1, MXRA5, WFDC1, COL15A1, EHD1, CRISPLD2, THBS4, SEZ6L2, AMIGO2, LAPTM4B, AHNAK2, RRAGA, DLK1, GARS1, MT1HL1, SSR4, CPVL, DMTF1, TTC39A, RHBDF1, PDGFRA, PGAP6, EPS8L2, TGFBI, ELOVL1,
EEIG1, LCP1, SASH1, CCND3, WWC1, LAT2, SLC7A5, CD4, CXCL1, SGCG, MT1E, ICAM2, CLIP2

Decreased expression (228):
MRPL19 SLC16A1 CSTA NUSAP1 CLDND1 CYP1B1 ADIRF STEAP1 RRM2 FIS1 HPGD UAP1 KRT6A S100A8 TSPAN6 IL1R2 GZMA POSTN IQGAP2 SCGB2A2 DUSP11 UPK1B MAD2L1 NCK1 PIR
KRT19 GTF2A2 LTF RAB9A TMEM45A RHOA IFI44 S100A7 CLCA2 PKP2 PERP SRSF1 IFI16 CAV1 RAB38 SWAP70 DBF4 EIF1AY CAV2 RFC5 GZMH UGT2B17 KRT15 APOBEC3B POU4F1
H1-2 CAST AHNAK S100A9 COMMD10 CHI3L1 SPRR1B MMP9 ATG5 KRT13 GLOD4 PSMD10 PBK CANX WWP1 KRT14 TMPO LY6D RIDA VRK2 ELANE SLC26A2 SAXO6 CCNA2 TAF9B
DLGAP5 MAFB DSP MMP1 H2BC12 MRPS30 MS4A1 RESF1 SUB1 KRT5 HACD3 GSAP ANKRD49 RAD51AP1 THAP12 CD59 CSRP3 SAP30 IPO13 SERPINB3 CD40 BCHE SELENOT FBXO5 DCK
BPGM PLEKHF2 DAZAP2 TMEM14A VRK1 MMP10 ME2 RNF14 CACYBP SDHAF3 MRPL13 APOBEC3G ARPC5 KIF23 SLC27A2 CRIPT PRKCB NKG7 GABARAPL2 AKAP8 ITPR1 CXCL10 CLCA4 TIA1 PI3
SRSF6 NMT2 FBXO11 CDCA4 MAPK1 CD58 DHRS2 ALDH1A3 GZMB KYNU DYNLT1 HEY1 DERA CA12 EREG NFAT5 GRB14 MMP12 RAPGEF5 HTATIP2 BTG3 SERINC5 TMEM255A ETNK1 TSLIG3A
POLE2 KRT17 TPD52 HHEX IL27RA PTGER4 SI SPRR3 FABP7 TSPAN5 TFPI CMAHP GLUD2 PAPSS1 KCNJ15 HOXC10 CXCL8 CD99 ANO1 NEK2 KMO KLHL24 SMAD5 RACGAP1 CD34
AGPAT5 PLA2G12A ANXA1 BMAL2 CEP55 RAB1A CD9 PEX13 TMEM106C STK17A DDX60 ADA MGST3 GALNT1 ZBTB38 NNT TCTA CKS1B CXCL11 YWHAQ KLF6 LIMA1 CHN1 BRIX1 MAL
PAQR3 CTNNAL1 SERPINB9 TMOD3 PTER EXOC5 TRIM29 KRT6B ADAMDEC1 OIP5 GINS1 C1D CYP2C8 SMC2 ACOT13 PTGES3 PAFAH1B1 KIF18A KIF20A DPY19L2P2 HOXD1 RBX1 POLR3G SINHCAF RADX
RNF130 SPINK5 SSB
